Gene list: CPC003 HCC515 24H-sb 200646 hydrochloride-10.0
Species: Homo sapiens
Database: Enrichr library LINCS L1000 Chem Pert
Set type: genes differentially expressed after treatment with a drug or compound
Resource: https://clue.io/

Up-regulated or higher (50):
- AAK1 (AP2 associated kinase 1)
- AOX1 (aldehyde oxidase 1)
- ARFIP1 (ARF interacting protein 1)
- ATP1B1 (ATPase Na+/K+ transporting subunit beta 1)
- ATP5PO (ATP synthase peripheral stalk subunit OSCP)
- BMP3 (bone morphogenetic protein 3)
- CAPRIN1 (cell cycle associated protein 1)
- CCND2 (cyclin D2)
- CD163 (CD163 molecule)
- CEP290 (centrosomal protein 290)
- COPS7B (COP9 signalosome subunit 7B)
- COPS8 (COP9 signalosome subunit 8)
- COPZ2 (coat protein complex I subunit zeta 2)
- CRTAP (cartilage associated protein)
- DECR2 (2,4-dienoyl-CoA reductase 2)
- DNMT1 (DNA methyltransferase 1)
- DNTTIP2 (deoxynucleotidyltransferase terminal interacting protein 2)
- EIF4B (eukaryotic translation initiation factor 4B)
- FBXO5 (F-box protein 5)
- FUBP1 (far upstream element binding protein 1)
- GABPB1 (GA binding protein transcription factor subunit beta 1)
- GNRHR (gonadotropin releasing hormone receptor)
- GPATCH1 (G-patch domain containing 1)
- HTR5A (5-hydroxytryptamine receptor 5A)
- IFNAR1 (interferon alpha and beta receptor subunit 1)
- IGFBP1 (insulin like growth factor binding protein 1)
- IL13RA1 (interleukin 13 receptor subunit alpha 1)
- IL6ST (interleukin 6 cytokine family signal transducer)
- INTS9 (integrator complex subunit 9)
- INVS (inversin)
- IPO9 (importin 9)
- JMJD7 (jumonji domain containing 7)
- JPT2 (Jupiter microtubule associated homolog 2)
- KCNK5 (potassium two pore domain channel subfamily K member 5)
- KIR3DL1 (killer cell immunoglobulin like receptor, three Ig domains and long cytoplasmic tail 1)
- KRIT1 (KRIT1 ankyrin repeat containing)
- LSM14A (LSM14A mRNA processing body assembly factor)
- MAPKBP1 (mitogen-activated protein kinase binding protein 1)
- MARS1 (methionyl-tRNA synthetase 1)
- MYCBP2 (MYC binding protein 2)
- NRF1 (nuclear respiratory factor 1)
- NRG1 (neuregulin 1)
- NRXN2 (neurexin 2)
- OTUB1 (OTU deubiquitinase, ubiquitin aldehyde binding 1)
- PRPF18 (pre-mRNA processing factor 18)
- PRSS23 (serine protease 23)
- PSORS1C2 (psoriasis susceptibility 1 candidate 2)
- TCP11L1 (t-complex 11 like 1)
- TMEM161A (transmembrane protein 161A)
- YME1L1 (YME1 like 1 ATPase)

Down-regulated or lower (28):
- TMED10 (transmembrane p24 trafficking protein 10)
- ZNF862 (zinc finger protein 862)
- NOL7 (nucleolar protein 7)
- CDH4 (cadherin 4)
- RAB27A (RAB27A, member RAS oncogene family)
- CELF2 (CUGBP Elav-like family member 2)
- ABCD1 (ATP binding cassette subfamily D member 1)
- GRTP1 (growth hormone regulated TBC protein 1)
- CFAP298 (cilia and flagella associated protein 298)
- CREBBP (CREB binding lysine acetyltransferase)
- ESS2 (ess-2 spliceosome associated protein)
- CEP135 (centrosomal protein 135)
- SERPINB3 (serpin family B member 3)
- GREM2 (gremlin 2, DAN family BMP antagonist)
- ZNF91 (zinc finger protein 91)
- NFIL3 (nuclear factor, interleukin 3 regulated)
- COLGALT2 (collagen beta(1-O)galactosyltransferase 2)
- BOP1 (BOP1 ribosomal biogenesis factor)
- NXT1 (nuclear transport factor 2 like export factor 1)
- CCKBR (cholecystokinin B receptor)
- RPL39L (ribosomal protein L39 like)
- BTC (betacellulin)
- QTGAL (queuosine-tRNA galactosyltransferase)
- EPHA3 (EPH receptor A3)
- CTRB2 (chymotrypsinogen B2)
- RECK (reversion inducing cysteine rich protein with kazal motifs)
- GZMK (granzyme K)
- CRK (CRK proto-oncogene, adaptor protein)
